# FOSL1 (DataSet_03_445)

Organism: Homo sapiens
Source: KnockTF
Method: differential expression after knockdown or knockout of a transcription factor or cofactor; direction is not given

Most changed genes, in the source's order (500):
BCL2A1, FUT6, CYP2W1, CRTAM, KCNJ5, RTBDN, MMEL1, ALAS2, MIR567, WDR49, AKAP14, MX2, SLC2A5, ST6GALNAC3, GJB7, SNORA38B, HOXC10, SPIB, OR2L1P, LY75, RUFY4, CALML5, CXCL10, MFAP5, SNORD116-23,
SLC26A9, MORC1, C10orf67, OIT3, TPPP3, CATSPER1, MTUS2, TRPC4, TMEM200B, GPAT2, SAG, LSAMP, MIR574, LSP1, HBB, DHRS4L1, BTLA, ZNF177, SSC5D, FAIM2, CPA4, DAB1, CELF3, MIR4263, SLC19A3,
ATP2B2, PDE6B, PSAPL1, AREG, MORF4, HDGFL1, GRIN1, KLRB1, EPSTI1, MLNR, CTRB1, NECAB2, BTBD17, HRH3, CYYR1, MIR1249, BGN, ELN, MIR3125, ERMN, ENPEP, LY6G5C, OPN5, IGF2, CACNA1H,
UPK1A, FAM186A, CHI3L2, LGSN, C1QTNF4, OASL, NKPD1, SPATA4, CELA2A, LIN28A, FCN3, HSD3BP4, RXFP4, OXER1, XIRP2, TM4SF20, KCNMB2, YIPF7, STAP1, CD180, CDO1, KIAA0408, EYA4, OR4C6, SCGB2A1,
RIMBP2, TNFSF11, GPR132, CSNK1A1P1, PARP6, SV2B, PDIA2, STX1B, PRDM7, GSDMA, HOXB8, SNORA37, RBPJL, MYT1, AIFM3, LGALS2, NHSL2, MCF2, CEACAM1, RSAD2, PIGR, ADAMTS18, UPK1B, VPREB3, PLP1,
RTP4, KRT42P, AFF3, TM4SF19, HOPX, AFM, PPEF2, HLA-DPB1, KCNU1, C9orf50, MIR4312, GGT6, OR7D2, DMC1, IFITM1, LRG1, AXL, ZBTB32, RPSAP52, AMTN, RHD, NR0B2, FGR, CD53, PDZK1,
PRRX1, MIR559, EMX1, NEU4, CNTN6, CNTN4, JAKMIP1, TMPRSS11F, SLC6A3, IL5, SLC36A2, FBLL1, GRM6, CRIP3, PGK2, KIF25, IGFBP1, ABCB1, OR2A2, ABRA, MIR1207, LYPD2, ADAMTSL1, IFNK, CCL19,
CIMIP2A, OR52W1, CHRM4, SPDYC, SLCO2B1, ARHGAP9, IL22, SNORA70G, TPH2, MAP1LC3B2, PCOTH, GUCY1B2, CCDC70, SNORD116-13, DUOXA1, ISL2, CPEB1, SNORD111B, GLP2R, GAPDHS, FLT3LG, MIR643, NLRP9, MIR125B2, SEC14L4,
MIR659, IGSF1, CAMK2B, MMRN2, CYBB, AOX1, FOSL1, GBP4, BST2, CPNE5, QPRT, SPOCD1, C2orf78, EMID1, SORCS1, NEXN, MIR200A, LCE5A, C1orf105, ANKRD45, BRD7P3, SLC6A12, KLK9, NAV3, FOXH1,
MYH16, SERPINB7, ALOXE3, RHCE, GLIS1, FGA, COL14A1, CD22, IL2RB, SH2D1B, GPR52, SCARNA3, FAM163A, TEDDM1, DNAJC5G, CCR1, CDHR4, COL25A1, RXFP1, HCG11, SLC26A8, CLIC5, CDH17, APOF, INHBC,
KCTD4, NFATC4, SHISA9, ITGAX, CETP, KLHL11, MIR1227, UPB1, SULT1B1, LEFTY1, CXCL11, CBLN2, CCBE1, GRM1, MESP2, ELAVL3, MUSK, CHST6, CXXC4, SCN3A, REG4, PAX8, CPNE4, DEFB1, ADAMTS8,
PDE1B, BEST3, GRK1, HDC, ASB9P1, CDH15, EVPLL, GMFG, ANGPT4, GRIK1, WFDC3, RASSF10, CCDC141, USH1G, CCR7, SH2D5, FGF12, UMODL1, FMO9P, TMEM89, ALG1L2, ADAMTS13, SOHLH2, SLC24A3, CCR3,
F3, FAT3, ARHGEF33, RARB, MUC5B, PCA3, SLC15A3, MUC2, DKK2, IFI27, SP140, CD7, GPR176, PDCD1LG2, ARL14, HMGCS2, VNN1, SLC26A4, MYH15, ISG20, PLEKHA4, MATN1, MIR553, GNRHR2, ATP1A4,
ITLN2, MIR3122, OR2L13, ANKRD36BP2, FOXD4L1, TUBA3D, NXPH2, SNORD70, UGT1A8, CPA3, KLHL6, DDIT4L, MIR367, MIR302A, MYOZ2, C4orf51, MIR3143, PSORS1C1, HLA-DOB, IP6K3, HTR1B, TBX18, PRDM13, SIM1, TRIL,
ZNF679, OR2A14, RARRES2, C8orf74, IDO2, CLVS1, TRIM55, ADCY8, GDA, OGN, TNFSF8, ABO, CACNA1B, CALML3, BMS1P1, SFTPD, DYDC2, SH2D4B, CRTAC1, CYP17A1, AS3MT, SNORA19, MRGPRX2, F2, CD5,
TSGA10IP, LRRC32, ZBTB16, FXYD6, NINJ2, C3AR1, MIR26A2, ST13P4, SLC15A1, MIR623, INSM2, RPL10L, RHOJ, AMN, ACTC1, MIR1276, PLA2G10, PRKCB, SNORA30, ANKRD26P1, CCL22, RND2, DNAI2, CD300A, TTR,
MRO, EBI3, CD209, B3GNT8, SPACA4, KCNA7, NKG7, PRND, XKR7, SNORD12C, NKAIN4, NFAM1, WAS, NUDT10, PABPC5, TTTY13, FST, CREB3L1, STRA6, TMEM63C, NACAD, STC1, GYS2, PLA2G4D, CYP4B1,
TRIM22, PKIA, ISG15, SPON2, ZNF467, ALOX15B, GAS7, DDX60, ANKRD1, DCST2, TMPRSS11D, CTXN3, CLEC7A, SP8, ADAMTS4, FMO1, MOBP, FGF22, FGF14, TRHDE, TAGLN3, CD247, PRPH2, FLT1, SKAP1,
SYP, RETNLB, PAMR1, GLYAT, ST6GALNAC5, KIT, DACT1, CTRC, FNDC7, SNORD11B, EVI2A, AQP3, KRT78, NALCN, APOLD1, EDN2, ROPN1L, IRF4, MYO1G, LRRC17, GDF6, OR51M1, KRT1, TMEM119, PDXDC2P,
MIR320E, PIK3AP1, ATP6V1G1, DMRT1, SGPL1, HSD11B1, ACSM4, NSFP1, SH2D3C, CA10, XAF1, TJP3, ZBTB8B, TEKT2, IL20, TRIM54, SH2D6, PABPC1P2, SLC38A11, IQCF1, STATH, HSD17B13, ELOVL2, LPA, ACSL5
